CRCGN008_HEPG2_24H:M24
Homo sapiens, Harmonizome dataset Carcinogenome Chemical Perturbation Carcinogenicity Signatures

ampicillin 1.06 um perturbation at 24 h in HEPG2 (Carcinogenome)

Set type: small molecule perturbation
Association: gene-small molecule perturbation associations by differential expression of gene following small molecule perturbation
Measurement: gene expression by L1000 assay

Increased expression (56):
- GPER1 (G protein-coupled estrogen receptor 1)
- ADRB2 (adrenoceptor beta 2)
- LAGE3 (L antigen family member 3)
- ABHD6 (abhydrolase domain containing 6, acylglycerol lipase)
- ANO1 (anoctamin 1)
- PEX11A (peroxisomal biogenesis factor 11 alpha)
- IKZF1 (IKAROS family zinc finger 1)
- GSTZ1 (glutathione S-transferase zeta 1)
- DENND2D (DENN domain containing 2D)
- VAV3 (vav guanine nucleotide exchange factor 3)
- VPS28 (VPS28 subunit of ESCRT-I)
- CD40 (CD40 molecule)
- CCL2 (C-C motif chemokine ligand 2)
- EPN2 (epsin 2)
- VGLL4 (vestigial like family member 4)
- CHN1 (chimerin 1)
- MAPKAPK5 (MAPK activated protein kinase 5)
- KDM5A (lysine demethylase 5A)
- SSBP2 (single stranded DNA binding protein 2)
- JADE2 (jade family PHD finger 2)
- DCUN1D4 (defective in cullin neddylation 1 domain containing 4)
- NSDHL (NAD(P) dependent 3-beta-hydroxysteroid dehydrogenase NSDHL)
- TXNL4B (thioredoxin like 4B)
- CCNF (cyclin F)
- MZB1 (marginal zone B and B1 cell specific protein)
- GARRE1 (granule associated Rac and RHOG effector 1)
- FES (FES proto-oncogene, tyrosine kinase)
- CYCS (cytochrome c, somatic)
- EOLA1 (endothelium and lymphocyte associated ASCH domain 1)
- IL2RG (interleukin 2 receptor subunit gamma)
- INTS13 (integrator complex subunit 13)
- MAGEA6 (MAGE family member A6)
- MAGEA12 (MAGE family member A12)
- TBP (TATA-box binding protein)
- HAUS7 (HAUS augmin like complex subunit 7)
- CSAG2 (CSAG family member 2)
- FCHSD2 (FCH and double SH3 domains 2)
- ZNF232 (zinc finger protein 232)
- WASF3 (WASP family member 3)
- POLR1E (RNA polymerase I subunit E)
- MAGEA2B (MAGE family member A2B)
- STARD5 (StAR related lipid transfer domain containing 5)
- TM9SF2 (transmembrane 9 superfamily member 2)
- PIK3C2B (phosphatidylinositol-4-phosphate 3-kinase catalytic subunit type 2 beta)
- EPHA3 (EPH receptor A3)
- GMEB1 (glucocorticoid modulatory element binding protein 1)
- LGALS7B (galectin 7B)
- ZNRF2 (zinc and ring finger 2)
- UPF3B (UPF3B regulator of nonsense mediated mRNA decay)
- RTN3 (reticulon 3)
- RECQL4 (RecQ like helicase 4)
- WDR44 (WD repeat domain 44)
- FOXK2 (forkhead box K2)
- PAPSS1 (3'-phosphoadenosine 5'-phosphosulfate synthase 1)
- IL18R1 (interleukin 18 receptor 1)
- AP5M1 (adaptor related protein complex 5 subunit mu 1)

Decreased expression (42):
IARS2, CCNB2, CASP7, HACD3, DNAJA3, UGDH, HMGCS1, PKIG, MAPK13, CLIC4, GNAS, MAP7, PSMD9, DDIT4, ID2, TWF2, ERC2, CCNB1, SNX11, PEG10, RPP40, MEPE, FIS1, DEXI, CHRNA2,
MEA1, BCAS3, ARHGEF17, COG7, GTPBP2, CYB5A, ZFAND3, PIP5K1A, IBTK, RAB1B, VANGL1, POMT1, CMTR1, LANCL1, ARID5B, TARBP2, LYRM4
